Organism: Mus musculus
Source: Enrichr library RNAseq Automatic GEO Signatures Mouse
Set type: genes differentially expressed between conditions of a GEO RNA-seq study

Up-regulated or higher (250):
Ncf2-rs, Gm9938, Pole4, GM10720, GM10718, Lsm7, Phf24, Plekhf1, Glce, Nap1l3, Polr1f, Slc30a4, Zfp600, Spc25, Magt1, Ugcg, 4921524J17Rik, Icam1, Bmi1, Pon3, Pdcd10, Ttc3, Hmgcs1, Coa6, Chml,
Ube2j1, Cnnm4, Acadsb, Aplf, Sdcbp, Zfp141, Cbfb, Akap6, Ptpn4, Nol7, Rb1, Hdac2, Msl3, Acsbg3, Cdv3-ps, Mtss1, Vps35, Septin11, Erap1, Nckap1, Larp4, Rfk, Gm45140, Dennd1b, Amacr,
Bnip3l, Gnai3, Zfp40, Elovl5, Ffar4, Gm20716, Depdc1a, Slc25a24, Slc25a46, Prdx4, Mastl, Arhgap5, Gm10145, Nptn, Tm2d1, Tra2b, GM11168, Tgoln1, Zfp518b, Cth, Atp6ap2, Xrra1, Orm1, Tmed8, Trim36,
Gm17383, Gm5141, Acat2, Gm38317, Ccne2, Yae1d1, Azin1, Gm12254, Smim15, Erg28, Casd1, Nucks1, Rdx, Fstl1, Ctso, Dhx40, Sacs, Tmem123, Evi5, Qpct, Gtf2a1, Esco2, Steep1, Slc7a11, Havcr2,
Pgrmc1, Ulk2, Nipa1, Nucleolin, Vopp1, Eif5b, Serpinb9b, Knl1, Cul5, Rala, Ptp4a1, Ndfip2, Pde6d, Kbtbd8, Kras, Atg3, Xpo1, Twsg1, Rpl23a-ps3, Ccl17, Syncrip, Arc, Ugp2, Cetn2, Ms4a6d,
Cdv3, Abracl, Hapstr1, Hmgb1, Impa1, Septin7, Plk4, Nup35, Zbed4, GM10801, Hmgcr, Fgfbp3, Cpeb1, Atl2, Cox16, Rars2, Ssx2ip, Dnajc18, Ccnb1, Srp19, Lrrcc1, Strn, Lbr, Ass1, GM10800,
Man1a, B930094E09Rik, Atp5mg, Trappc6b, Ppat, Gm9923, Jkamp, Clec7a, Dnai4, Plxnc1, Septin2, Adgrg6, Zfp1008, Cdk6, Yipf4, Sgo2a, Psmc6, Tnks, Lims1, Nxpe2, Ndufc2, Thap12, AI597479, Rps6ka2, Eif3j2,
Slc71a2, Ankrd28, Mfge8, H3f5, Hmgn5, Pclaf, Slc25a4, Sqle, Tes, Cd164, Mettl9, Trmt10b, Creb1, Zfp442, Chmp1b2, H2az1, Ccnc, Ccni, Alcam, Rlim, Rspry1, Tjp2, Arl1, Galnt1, Cnih1,
Smc6, Sdf2l1, Arl8b, Melk, Dynlt3, Rest, Nuf2, Pira2, 1110004F10Rik, Mis18bp1, Tma16, Cd53, Slc22a5, Gm4459, Ndufb6, Pmaip1, Slc40a1, Ndc1, Ssr1, Hells, Bard1, Ptma, Itfg1, Zfp268, Rai14,
Dynll1, Snx10, Kif20b, G2e3, Lipo3, Ccdc88a, Ca2, Creld2, Ddias, Msmo1, Lonrf3, Ncapg, Ccng2, Tvp23b, Tmed5, Mier3, Or52a24, Afdn, Cdc14a, Acsl3, Idi1, Gask1b, Il7r, Gm10259, Ube2e3

Down-regulated or lower (250):
AB124611, Snhg16, Gm14659, Tgfbr3, Dpp10, Mmachc, Ttyh3, Osbpl3, Gm12435, Cyp4x1, Mnmip1, Mprip, Fabp1, Rslcan18, Sfi1, Ddx55, Slc25a27, Map4k2, Gpd1, Gm38356, Lrrc45, Zfp981, Gpbar1, Haghl, Zfp398,
Gvin3, Trp53, Gdi1, Ppp1r10, Abca2, Ermp1, Ifi205, AC149090.1, Nyx, Mapk8ip3, Mpi, Padi4, Snapc4, Rbm38, Gga3, Gm10447, Gad2, Zfp579, Prrc2b, Angptl4, Dgat1, Ncan, Chkb, C5ar2, Clasrp,
Safb2, Gm8355, Gmip, Fpr1, Ufd1, Hlx, Ly6a, Kcnj10, Tstd1, Pml, Apbb1ip, Lrp5, Myom2, Stab1, Slco2b1, Prr3, Creb3l2, Abcc9, Usp36, Dtx3, Gm6055, Ubald1, Snx32, Csf3r, Fyb1,
Prrc2a, Adnp, Gm3200, Nlrp1b, Gm4332, Gm13547, Arhgap45, Rasgrp2, Pprc1, Trib1, Tmprss11g, Zfp335, Pkig, Rpl39l, Selenow, Rgl2, GM9864, Plk3, Gm20605, Ccl5, Anxa11, Trim17, Naip6, Ppp2r2c, Trim52,
Slc43a2, Nfic, Zfas1, Fos, 1700028J19Rik, Gan, Gm27026, Jam2, 2610005L07Rik, Hectd4, Padi2, Lama5, Anxa2r1, Mroh2a, Gm27029, Ifit2, Crx, Arhgap4, Dhx58, Gal3st2b, GM10160, Gm13722, Chrna1, Cfap65, Tango6,
Rptor, Ankrd16, Srrm2, Mlph, Lime1, Zbp1, Mylip, Nfkbid, Gtf2ird2, Brpf3, Prss12, Plcb3, Dynlt1c, Pitpnm2, Ddx24, Gm12258, Rhbdl1, Arrdc2, Kndc1, Zfp512b, Nek9, Prmt2ip, C3, Tyw2, 4933424G06Rik,
Tektip1, Dock8, Lmbr1l, Spr-ps1, Ncstn, Ep400, Ift140, H4c9, Zfp692, Cherp, Mx2, Mmp24, Cd177, Gdf3, Zbed6, Gm14648, Mfng, Appl2, Skint4, Nkiras1, Zmynd8, Gsdma, Apol6, Phf12, Tmc4,
Gm21244, Nr3c2, Irs1, Alox8, Mettl25b, Cenatac, Ncor2, Pde1b, BC037034, Pde4a, Zmiz1, Tbx6, Zbtb39, Capn15, Arrb2, Snhg11, Trex1, Pisd-ps1, Usp48, Ddx19a, Kmt2b, Ankrd23, Arhgap17, Gm7887, Gm20518,
Hhex, Abcc4, Nsun7, Frmd4b, Szt2, Zfp703, Pitpnm1, Gbp6, Zfp488, Rpsa-ps1, Leng8, Plcd3, Tas1r3, Ccdc167, Ciz1, Rnf167, Nlrp1c-ps, Ulk1, Per1, Plaat3, Trim39, Alkbh1, Iffo1, Bcl9, Zc3h12a,
Slfn1, Mx1, Iqsec1, Snrnp70, Safb, Gsdma2, Slc36a1, Tmem80, Matcap2, Ndst1, Adamts10, Gm9795, Rab24, Crybg2, Cdk11b, Gm28539, Ctdsp2-ps, Apobec1, Rap1gap2, Ikbke, Rflna, Ankle1, Amt, Pgam2, Nscme3l

Set: Rip1 Macrophage-Mediated Adaptive Tolerance GSE111626 1
Study: GSE111626
